Organism: Homo sapiens
Source: Enrichr library LINCS L1000 Chem Pert
Set type: genes differentially expressed after treatment with a drug or compound
Resource: https://clue.io/

Up-regulated or higher (81):
AASS, ACO2, ADCY2, ADH5, AKIRIN2-AS1, ALPK1, ARHGAP12, ARID5A, ASB4, ATP6V1E1, BTF3P11, C2CD5, CCT8, CDH3, CDHR1, CEP76, CNPPD1, CPD, CRB1, CRELD2, CSTF2T, CTRB2, CTSB, CXCR4, DDX31,
DLEC1, DPF2, DTNA, ERLIN1, ESR1, FAM149B1, FLJ42627, FOXRED2, GAA, GABRB3, GRID2, GYG2, HAVCR1, IGF1R, INF2, ING1, ITGA2, JUN, KCNQ2, KRT4, LYST, MAPRE3, MARS1, MNAT1, MTA1,
NCK1, NR0B1, NR0B2, OR10J1, OSM, PCLAF, PGAM1, PIGF, PIP4K2C, PLCE1, PPP1CA, PRUNE1, PTMA, PTPRJ, RB1, SIGLEC8, SIRT3, SLC27A3, SLC5A6, SMNDC1, SPICE1, TANC2, TBC1D1, TM4SF1, TMEM165,
UBQLN2, URI1, ZWILCH, ZWINT, ZXDB, ZXDC

Down-regulated or lower (69):
- ABCB9 (ATP binding cassette subfamily B member 9)
- ABHD2 (abhydrolase domain containing 2, acylglycerol lipase)
- ADD3 (adducin 3)
- AIMP2 (aminoacyl tRNA synthetase complex interacting multifunctional protein 2)
- AMBN (ameloblastin)
- AP3S2 (adaptor related protein complex 3 subunit sigma 2)
- APOA1 (apolipoprotein A1)
- ARHGAP33 (Rho GTPase activating protein 33)
- ARL4C (ARF like GTPase 4C)
- ASGR1 (asialoglycoprotein receptor 1)
- ASGR2 (asialoglycoprotein receptor 2)
- ATG3 (autophagy related 3)
- BLNK (B cell linker)
- C6orf62 (chromosome 6 open reading frame 62)
- CAB39 (calcium binding protein 39)
- CALM1 (calmodulin 1)
- CDH4 (cadherin 4)
- CEP135 (centrosomal protein 135)
- CEP170 (centrosomal protein 170)
- CFAP68 (cilia and flagella associated protein 68)
- CHGA (chromogranin A)
- CLEC7A (C-type lectin domain containing 7A)
- CLTB (clathrin light chain B)
- COL8A1 (collagen type VIII alpha 1 chain)
- COPZ2 (coat protein complex I subunit zeta 2)
- CREM (cAMP responsive element modulator)
- CRLF3 (cytokine receptor like factor 3)
- CUL4B (cullin 4B)
- CYP11B1 (cytochrome P450 family 11 subfamily B member 1)
- DAXX (death domain associated protein)
- DHRS2 (dehydrogenase/reductase 2)
- DUSP1 (dual specificity phosphatase 1)
- ECH1 (enoyl-CoA hydratase 1)
- EGFR (epidermal growth factor receptor)
- EIF5A (eukaryotic translation initiation factor 5A)
- FDFT1 (farnesyl-diphosphate farnesyltransferase 1)
- FNDC3A (fibronectin type III domain containing 3A)
- FUBP1 (far upstream element binding protein 1)
- FXYD7 (FXYD domain containing ion transport regulator 7)
- GHITM (growth hormone inducible transmembrane protein)
- GMPPA (GDP-mannose pyrophosphorylase A)
- GTF3C5 (general transcription factor IIIC subunit 5)
- H1-1 (H1.1 linker histone, cluster member)
- HBB (hemoglobin subunit beta)
- HCG4B (HLA complex group 4B)
- HEMK1 (HemK methyltransferase 1, mitochondrial release factors N(5)-glutamine)
- HMBS (hydroxymethylbilane synthase)
- HS6ST1 (heparan sulfate 6-O-sulfotransferase 1)
- IDH1 (isocitrate dehydrogenase (NADP(+)) 1)
- ITIH4 (inter-alpha-trypsin inhibitor heavy chain 4)
- LYRM1 (LYR motif containing 1)
- MELK (maternal embryonic leucine zipper kinase)
- P2RY14 (purinergic receptor P2Y14)
- PCM1 (pericentriolar material 1)
- PLXNA1 (plexin A1)
- PPIG (peptidylprolyl isomerase G)
- PPP1R15A (protein phosphatase 1 regulatory subunit 15A)
- PTPRCAP (protein tyrosine phosphatase receptor type C associated protein)
- PWP1 (PWP1 homolog, endonuclein)
- RBCK1 (RANBP2-type and C3HC4-type zinc finger containing 1)
- SERPINB3 (serpin family B member 3)
- SIKE1 (suppressor of IKBKE 1)
- SLC38A6 (solute carrier family 38 member 6)
- SMC4 (structural maintenance of chromosomes 4)
- SOCS2 (suppressor of cytokine signaling 2)
- SSTR3 (somatostatin receptor 3)
- TEX41 (testis expressed 41)
- ZNF862 (zinc finger protein 862)
- ZNF91 (zinc finger protein 91)

Set: CPC006 H1299 6H-bibr1532-80.0
